# NUAK2

Organism: Homo sapiens
Source: CM4AI KOLF21J CRISPRi Gene Perturbation Atlas, Harmonizome

Up-regulated genes (249):
ABCA13, ABCA8, ABCG8, ABHD1, ADRB2, AICDA, AKAP14, ALX1, ANAPC13, ANKK1, ANKRD9, ANXA10, ARHGAP21, ARMC12, ARR3, ATOH1, ATP13A5, ATP1B1, AWAT1, B4GALNT1, C1QTNF8, C2orf76, C5orf46, C8G, CACNA2D4,
CAPN14, CATSPER3, CATSPERZ, CCDC27, CCDC87, CCIN, CD1C, CEMP1, CFAP126, CFAP61, CIMIP2C, CLDN16, CLDN18, CLRN2, CNTNAP4, COA5, CPTP, CRYBA1, CRYGB, CWC27, CXCL16, CXCR2, CYP26B1, DDX50, DDX52,
DEPDC1B, DEPDC4, DMRT1, DRC5, ECM2, EFEMP2, EMP1, ERI2, ERMN, ETV3L, FAM153A, FAM181B, FOCAD, FPR3, FTH1, GABRR3, GBX2, GJD2, GK3, GNAS, GOLGA6L7, GOLGA8M, GPR151, GPR6, GPR78,
GPT, GZMK, H1-6, H2BK1, H3-3A, HES4, HHLA1, HNRNPA1, HTR4, IBSP, ID1, IDO2, IFRD1, IL26, IL40, IP6K3, ITPKA, ITPR1, JPH3, KCNC2, KCNJ4, KCNK3, KIAA1755, KLHL41, KLHL6,
KPNA6, KRT3, KRT86, LAMTOR4, LAT, LBP, LCN2, LCT, LILRB3, LINC02798, LOC114841035, LOC124903372, LRRC74A, LRRIQ3, LRTM3, LST1, LYPD5, MAMLD1, MCF2L, MEPE, MIP, MSANTD1, MSC, MYH13, MYL5,
MYO16, MYO1G, NANOS3, NEURL3, NEURL4, NLRP1, NPFFR1, NTSR2, NUP43, NYX, OR10AG1, OR2A1, OR2A25, OR2T8, OR7A17, OTP, P2RX1, PAM16, PARVB, PCDHB11, PCDHB8, PCDHGA11, PCDHGA3, PCDHGB5, PDE7B,
PDF, PECAM1, PHF24, PLK5, POM121L2, POSTN, PPP1R14D, PRAP1, PRDM16, PRDX1, PRKAB2, PRSS55, PSPN, PTGS1, PTPN22, PVALEF, QRFPR, RAB40AL, RAP2B, RASGRP3, RASSF4, RHCG, RNF113B, RPL7, RPL8,
RPS16, RTF2, RUNDC3B, SEPTIN12, SERINC5, SERPINB8, SESN3, SF3B2, SFTPB, SFXN3, SGK2, SHC4, SHISA3, SIAH3, SLC16A8, SLC22A10, SLC22A16, SLC22A6, SLC22A8, SLC25A45, SLC31A2, SLC9C2, SMC1B, SMIM31, SMIM41,
SNAI2, SPAAR, SPATC1, SPDYE11, SPMIP11, SPMIP9, SPTB, SQOR, SRD5A2, SULT1A3, TACSTD2, TAS2R5, TBPL1, TEX101, TEX13A, TFB2M, TMEM238L, TMEM253, TMEM80, TMPRSS11A, TMPRSS7, TNFRSF13B, TRIM7, TRPC4AP, TRPM5,
TRPS1, TSPAN1, TSSK6, TTC16, ULBP1, UNC5A, VAV1, VCX3B, VTI1A, VTN, VWA3B, WDR38, WDR64, WDR77, XNDC1N, ZEB2, ZNF106, ZNF580, ZNF598, ZNF749, ZNF835, ZNF850, ZNF99, ZSCAN22
